Decreased resistance to drug in CH12F3, Pyridostatin 0.5 µM
Mus musculus, BioGRID ORCS

The authors combined chemical screens using 36 DNA-damaging compounds with targeted CRISPR knockout screens focused on 414 DNA repair genes in the mouse CH12F3 lymphoma cell line.

Cells: CH12F3 (Lymphoma Cell Line)
Setup: Drug Exposure, 12 Days, Pyridostatin 0.5 µM
Phenotype: response to chemicals
Library: CRISPRn targeted mouse library (Liu, 2020) (CRISPRn, knockout, Cas9)
Format: Pool, negative selection
Genes scored: 566
Analysis: MaGeCK
Hit criterion: Score.1 (p-Value) < 0.05 AND Score.2 (FDR) < 0.05
Study: Liu X (2020), PMID 32355287

Hits (36):
- Pcna (proliferating cell nuclear antigen): p-Value 4.96e-06
- Fancc (Fanconi anemia, complementation group C): p-Value 4.96e-06
- Hspd1 (heat shock protein 1 (chaperonin)): p-Value 4.96e-06
- Nhej1 (non-homologous end joining factor 1): p-Value 4.96e-06
- Pole2 (polymerase (DNA directed), epsilon 2 (p59 subunit)): p-Value 4.96e-06
- Smarca5 (SNF2 related chromatin remodeling ATPase 5): p-Value 4.96e-06
- Tonsl (tonsoku-like, DNA repair protein): p-Value 3.47e-05
- Rpa3 (replication protein A3): p-Value 3.47e-05
- Prkdc (protein kinase, DNA activated, catalytic polypeptide): p-Value 3.47e-05
- Lig4 (ligase IV, DNA, ATP-dependent): p-Value 5.46e-05
- Faap100 (Fanconi anemia core complex associated protein 100): p-Value 0.000164
- Fancm (Fanconi anemia, complementation group M): p-Value 0.000194
- Xrcc5 (X-ray repair complementing 5): p-Value 0.000243
- Rfc1 (replication factor C (activator 1) 1): p-Value 0.000253
- Mus81 (MUS81 structure-specific endonuclease subunit): p-Value 0.000253
- Trrap (transformation/transcription domain-associated protein): p-Value 0.000263
- Tfrc (transferrin receptor): p-Value 0.000283
- Cdk9 (cyclin dependent kinase 9): p-Value 0.000283
- Fancf (Fanconi anemia, complementation group F): p-Value 0.000293
- Babam1 (BRISC and BRCA1 A complex member 1): p-Value 0.000342
- Rnaseh2a (ribonuclease H2, large subunit): p-Value 0.000342
- Ptbp1 (polypyrimidine tract binding protein 1): p-Value 0.000372
- Rad51 (RAD51 recombinase): p-Value 0.000392
- Fzr1 (fizzy and cell division cycle 20 related 1): p-Value 0.000432
- Xrcc6 (X-ray repair cross complementing 6): p-Value 0.000591
- Blm (Bloom syndrome, RecQ like helicase): p-Value 0.00107
- Rev3l (REV3 like, DNA directed polymerase zeta catalytic subunit): p-Value 0.00107
- Gins4 (GINS complex subunit 4): p-Value 0.00135
- Sprtn (SprT-like N-terminal domain): p-Value 0.00146
- Mdc1 (mediator of DNA damage checkpoint 1): p-Value 0.00165
- Brcc3 (BRCA1/BRCA2-containing complex, subunit 3): p-Value 0.00188
- Fancg (Fanconi anemia, complementation group G): p-Value 0.0019
- Atr (ataxia telangiectasia and Rad3 related): p-Value 0.00194
- Lars1 (leucyl-tRNA synthetase 1): p-Value 0.00216
- Chaf1b (chromatin assembly factor 1, subunit B): p-Value 0.00238
- Topbp1 (topoisomerase (DNA) II binding protein 1): p-Value 0.00311
